Set: GDI2
Species: Homo sapiens
Database: Harmonizome dataset CM4AI KOLF21J CRISPRi Gene Perturbation Atlas
Description: GDP dissociation inhibitor 2. GDP dissociation inhibitors are proteins that regulate the GDP-GTP exchange reaction of members of the rab family, small GTP-binding proteins of the ras superfamily, that are involved in vesicular trafficking of molecules between cellular organelles. GDIs slow the rate of dissociation of GDP from rab proteins and release GDP from membrane-bound rabs. GDI2 is ubiquitously expressed. The GDI2 gene contains many repetitive elements indicating that it may be prone to inversion/deletion rearrangements. Alternative splicing results in multiple transcript variants encoding distinct isoforms. [provided by RefSeq, Jul 2008] (NCBI Entrez Gene Database, 2665)
Set type: gene perturbation
Association: gene-gene perturbation associations by differential expression of gene A following perturbation of gene B
Measurement: gene expression by RNA-seq

Increased expression (237):
IRF5, SDR9C7, PLIN1, FGL2, ZFP57, ATG9B, TNNI1, ZNF467, CNTNAP4, DDN, LRRC14B, ALOX15, ZNF503, CARD18, VIT, C1orf87, PCDHB10, OAS3, TMEM229A, FPR1, SCARA5, PDILT, SLC6A18, TXLNB, CYP4A11,
COLGALT2, TMEM174, KCNIP3, KHDC3L, PKD2L1, MEIKIN, TMEM121, LGR5, GNRH2, MUC20, SLC39A12, NMUR2, FSCN3, CACNB3, ADAMTSL2, KCNJ4, CSMD3, OLIG2, GPR22, TAL1, OR52E8, C11orf86, SLC9C2, SPRR1B, NRROS,
P4HTM, IRF8, LOC124906892, CCN5, PMIS2, CFAP65, H3-5, PHF24, DDC, KY, RAG1, YPEL4, GPX2, GPRASP3, HJV, CATSPERZ, LOC124900192, COXFA4L2, KIF1C-AS1, SHLD3, GSG1L2, PEAK3, CFAP276, SEPTIN12, ODAPH,
CBY2, FFAR1, MLN, TMPRSS6, ARHGAP15, UTS2, CFAP45, MC1R, REC114, OVOL3, CD79A, COL6A3, GLYCTK, AGT, GPR87, NPIPB8, ABCB11, TRIM31, BDKRB1, SPATA22, IMPG2, BCO2, C15orf62, TRPA1, ALOX5,
UGT2A1, DYNAP, AMBP, STEAP4, PLGLB1, CST7, CST1, EBLN1, GPR12, CLRN1, PDXDC1, NPFFR1, NPBWR1, DRD5, LMOD2, CLDN34, NLRC5, OR56A3, LPAR5, APOH, PDCL2, NPPA, SHOX2, MRLN, GCOM1,
RBMXL3, RAB40A, RGS11, MUC16, ZCCHC12, SIAH3, ABLIM3, GLIPR1, C11orf42, SERPINB8, OPTC, MGP, C10orf105, GJC2, GOLGA8M, MZB1, NKX6-2, SLC25A31, PLCD4, ZFP92, C20orf144, SPATA9, TBX1, TRHR, TG,
OTOP2, PENK, CTSF, NCR1, CFP, MYOZ2, MAPK8IP2, GRAP2, DMRTC1, FOXP3, TMEM45B, TGM6, GLRA1, OXER1, GREM1, PPP1R3A, ANXA8, CD226, MS4A12, MMP19, SLC25A22, CD101, UMODL1, DHRS9, TICAM1,
STAP1, SLC10A5, SPAG8, ST8SIA4, NPAS4, KCNJ16, PRAP1, ACTR3C, DDX4, UBR5, PRSS36, SHISA7, COL11A2, RLN2, ART3, OVOL1, ATP5MGL, KALRN, H2BC21, SCN1B, ZNF430, SYN3, GPC3, ESRP1, ERVMER34-1,
SLMAP, PLEC, CUL3, THRA, GPR173, NUAK1, CLMN, EIF2B5, EPHA6, TRIB2, ADARB2, DIP2A, STAT4, CDKAL1, SLC22A15, TEAD1, CYB561D2, TXNDC16, DAB1, PAXIP1, PPFIA3, USP24, ETNK1, PER3, SLC39A10,
PTCHD4, ZNF644, HYDIN, FMN2, ERCC5, ZGRF1, SULF2, TNKS, FUT8, SGPL1, ZNF768, ZNF799

Decreased expression (103):
PPP1R9B CNBD1 ACTA2 ZNF536 SMOX MED16 NOXA1 WDR24 KANSL3 C16orf86 MOGAT1 SOX6 CHGB NPM3 PLIN5 PHETA2 PPP1R14B NRP1 CHST1 AGAP9 TRIM3 ZC3H12A TCTA GDI2 ZFP90
BLCAP SS18L2 NUDT17 SPDYE10 PCDHB16 LYPD1 UPB1 ZNF324 GOLGA8N P2RY2 ADAM32 ZNF285 NPSR1 BCL6 PTGER2 ANAPC2 SLC39A4 ABO TBX20 PRB2 ITGB1BP2 ZNF547 CSRNP1 ATP5MC3 TENT5D
CAGE1 ADAM7 FUT3 BATF3 CHRNA10 RNASEL ZFP36 MYH2 CASR SPAG4 PDE4D DEUP1 ALS2CL TMEM79 IQCK RPS6 MARCKSL1 NUP37 ANKRD13D MEST STOML2 CDC45 POMZP3 BCL6B TMEM187
CD109 ATP6V0B RPS12 PURB ME2 ATP5F1A ITGB3BP TRMO RPL11 MOB3A KIAA1671 WDHD1 MRPL57 ZNF22 ZFP36L2 NEDD8 FN3KRP PEX12 RPL6 NBPF3 RAD51C PDIA6 RBM12B GNPAT AHNAK
SLC16A3 MCM4 SHC1
